Organism: Homo sapiens
Source: PTMsigDB
Category: sites that change under a treatment, curated by PhosphoSitePlus

Proteins with sites that go up (3):
- MAPK1 (mitogen-activated protein kinase 1): T185 up; Y187 up; PMID 25538243, 10558990
- MAPK3 (mitogen-activated protein kinase 3): T202 up; Y204 up; PMID 25538243, 10558990
- NTRK1 (neurotrophic receptor tyrosine kinase 1): Y496 up; PMID 12710887, 21571219

Signature: BDNF
